# BRD-A37056613

Organism: Homo sapiens
Source: Harmonizome dataset LINCS L1000 CMAP Chemical Perturbation Consensus Signatures
Set type: small molecule perturbation
Association: gene-small molecule associations by differential expression of gene following small molecule perturbation
Measurement: gene expression by L1000 assay

Increased expression (277):
PEX19, HSPA4, IQGAP1, HOMER2, PRDX6, DUSP14, ABCF2, FABP4, SMU1, PRCP, DNASE1L1, ACLY, EIF5A, CCDC88C, PCBD1, SLC9A7, KPNA4, TAF9B, UBA6, GLUD2, S100A4, KLHL12, SELENOW, TATDN2, NQO2,
LSM2, PCYT1A, BNIP1, DUSP22, ATG7, CDC14A, RNF141, TOMM22, STT3A, LAMTOR2, CRNN, XRCC5, AARS1, MPV17, PRRC2B, NFYA, DESI1, ENSA, PRIM2, MPDU1, SH3BGR, SSR4, FYCO1, COPG1, UQCRQ,
EMCN, MTREX, RSU1, GPX3, SSR1, ECH1, CNIH3, LHX6, SLC7A10, TMPRSS11D, MXD1, FMO2, UBFD1, DCTN4, GOSR2, NUTF2, SRP14, MTA2, TRAPPC2L, SNRNP40, CCT3, MAPKAP1, GGCX, TIMELESS, EXOC2,
RBBP4, CAPG, CYP26A1, CALM3, GUF1, THRAP3, RRP8, GJC1, MSRB2, ULK4, SYNE3, CHST11, ERCC1, ARMH3, R3HCC1L, GYG2, NIPSNAP1, PREP, NDUFAF1, UBE2D4, TRIP12, YOD1, QPCTL, LTA4H, ZNF35,
LHFPL6, ATP2B4, NCBP1, THOC6, REEP5, RABIF, HLA-B, UFC1, ADIPOR2, NPHS1, CHRDL1, AVEN, GGPS1, DCAF1, CAST, ACAA2, HSPB8, FABP5, FABP3, CCT4, TAF12, GATD3, TBC1D1, MFNG, USP39,
CHP1, ASPN, PGD, DNPH1, GNPAT, MYO5A, MYO3A, PAM, ZNF132, AP3S2, CZIB, XPO7, KRT37, ZMAT5, DAD1, AP1S2, SNRNP25, TMEM230, PFKM, NIT2, FCRL2, NUDT21, ZNF106, SPINK5, TCP11L1,
SNRPF, PCNX1, TSPAN3, MAP4K4, EEF1B2, WDR76, SHMT2, TBCE, ATP5PD, MAL, CAMKMT, TADA3, XRCC6, ZNF532, PFKFB2, CHMP2A, KRT6A, CINP, CNGB1, RASGRP3, TBC1D22B, CWF19L1, DENND1A, CRADD, ATP5MC2,
SLC36A1, HNRNPC, HLA-C, CASC3, FANCA, TRPV5, PKP1, KIAA1549L, ADIPOQ, CYFIP1, PALMD, HIKESHI, USP25, UXT, AP3B1, CYB5B, STK16, CNBP, AP1S1, SNTB1, JAM2, LCP1, FLT1, SOD1, SAE1,
LMO1, INTS9, PSMD4, BTD, OR12D2, TPGS2, PBX2P1, PCYT1B, EPHA5, ACAT1, PDZK1, RAD51B, HBS1L, PSEN2, ETFA, ANKS1B, ENDOG, FLT3, HDAC3, HPSE, KRT6B, RNF14, APH1A, DCBLD2, EIF2B2,
TMX2, CYB5R1, AVP, DCAKD, ALAD, PTH2R, CLPB, HSPB1, NUP205, STX6, NME4, HDDC2, HEBP2, MAPK14, HAX1, ILK, SEL1L3, KRT75, HIPK3, KRT76, CANX, AP2B1, EIF2S3, HSBP1, DAZAP2,
PRNP, NME7, FKBP4, ZBED2, THBS4, CTNNA1, TMOD3, TTPAL, GDF11, MARCHF2, APOO, PARVA, NDUFS1, PRPH2, TMLHE, OSTF1, PREPL, XPOT, EIF4G3, PGGT1B, PPIB, CACYBP, SENP3, EPM2A, ATP5PF,
SCTR, TMEM242

Decreased expression (210):
TOP2A, DHRS2, TTLL3, WSB1, KAZN, SMARCD2, STXBP3, MAPK8IP3, BMX, BAZ1A, DDIT3, ARFGAP3, USP1, HMGB2, H2AX, ZNF696, KLF3-AS1, DCAF13, MTCL2, WDR82, CXCL8, MAP1S, TMEM50A, NUP54, PRR14L,
TUBB4A, SYF2, EPB41L2, CDKN1B, TAF4, SRSF11, ZNF3, DDX18, DDAH1, CEP68, TNK2, VAPA, JUND, TPM1, IGF2BP2, SAP30, PDPK1, IRF2, LDB1, BRD4, BUB3, NPAT, LY75, BCL3, SKI,
CXCL3, CLUHP3, ZW10, DNMT1, OLIG2, ARPC1B, SSH3, TNFAIP8, RHBG, MAGEF1, RRM2, ZNF451, CHST1, USP36, CCDC88A, FBRS, ZC2HC1A, SEPHS2, CD1A, YTHDF1, WNT2, LOC155060, FGF2, SIN3B, DNTTIP2,
YTHDF2, LINC00667, VSIG10, WASL, HIVEP2, NFIX, WNT5A, PLSCR4, MAP3K13, PPFIBP1, ISLR, UPK3B, TTI1, ZFP30, SNAPC1, NSUN5P1, CTSL, CLCN7, BLCAP, KRI1, TXNRD1, MPHOSPH10, ZNF12, TRIM31, DYNC1I1,
FAT1, SLBP, TNKS2, TJP3, PGRMC1, CACNA1A, KRIT1, AP5M1, CSPP1, GOLGA8A, MEGF6, COL7A1, XAF1, MAU2, TMEM63A, E4F1, MCM7, STX16, DRC4, CDR2, TBC1D10B, YEATS2, NUP42, TSC22D4, ASF1A,
NUCKS1, ZNF862, KAT6A, ZNF580, EMP2, VPS9D1, CTCF, H1-10, AZF1, RAD21, UBQLN2, ZCCHC8, EXOSC9, KCTD7, PSD3, THAP7, RAD54B, TYMS, NHLRC2, CPNE3, AHI1, CASP3, SOX4, NCOA1, KIFC1,
MEPCE, USP14, SRSF5, VGF, PHF3, ZNF112, EMILIN1, COLQ, XPO6, HIP1R, PHC2, CENPF, APEX2, YJU2B, DIP2A, CCL17, CD46, CHD8, UTP3, PRR11, CLASRP, NFIC, PKD1P1, THAP12, PGRMC2,
FEN1, NPIPA1, HSD11B1, ADAMTSL4, SLC25A36, AAK1, PPP1R9A, TEAD1, POU3F2, NSUN5, TMEM223, MTDH, SPSB3, AP1AR, TNFAIP2, CENPU, VEZF1, CLSTN3, RNF19B, UNC5C, CLCF1, ZFYVE16, MRM2, ALPG, NCOA3,
CCL13, TELO2, PGLYRP1, TBPL1, FZD1, MYO5C, ATP13A1, SH2B1, U2SURP, KEAP1
